Organism: Homo sapiens
Source: Harmonizome dataset CMAP Signatures of Differentially Expressed Genes for Small Molecules
Set type: small molecule perturbation
Association: gene-small molecule associations by differential expression of gene following small molecule perturbation
Measurement: gene expression by microarray

Increased expression (99):
A4GNT, ABLIM1, ACAN, ADH7, ANGPT4, AP1M2, ARVCF, ASPH, ATP13A2, BBS9, BCAR3, BEST2, BRF1, C19orf73, CACNB3, CCR4, CEP43, CES3, CLTA, CPNE7, CPSF1, CREM, CTAGE1, CTNNA2, DDX28,
EFNA3, EHD2, EMP1, ENTPD7, ERICH1, EXOSC1, EXTL3, FBXO31, FCN1, FGD1, FGF16, FOXO1, FST, GNAO1, GPR137, HDGFL3, HHLA1, HLCS, IFIT5, IL3RA, IL7R, IMPG2, KCNG1, KCNJ4, KIF13A,
KLK5, KRT2, MAB21L1, MAGEA5P, MIER2, MLH3, MYL10, MYRF, NCOR2, NCS1, NF2, NPHS2, NPR1, NPTX1, NUP88, PADI1, PAX8, PCSK5, PLCL1, PRAMEF12, PRKCE, PRORP, PRUNE2, RASAL2, RHEB,
RIPOR2, SFTPC, SH3GLB2, SLC1A3, SLC24A1, SLC48A1, SLC6A6, SMPX, SOCS2, SP1, ST8SIA3, STAP1, SV2B, SYNDIG1, TCL6, TPMT, TPSAB1, TTC38, UCP1, WNT5A, XIAP, ZBTB20, ZNF614, ZNF668

Decreased expression (95):
AP4M1, ARHGEF3, ATG10, BGLAP, BICRA, C14orf93, CCL20, CD1C, CDADC1, CHMP7, CLEC4E, CTAGE9, DHRS3, DHX57, DNMBP, EYA3, FANCC, FOXRED2, GABRA4, GEMIN8, GJA1, GPR22, GTF2A1, GTF2IRD1, H2BC15,
H4C4, HAAO, IDI2-AS1, IFT56, IFT81, INF2, JHY, KIFC1, LIN7A, LINS1, LOC730101, LRFN4, LSP1, MAGEB2, MAP3K14, MAP6D1, MINDY1, MRAS, MRNIP, MXD3, NEAT1, NSUN6, OR1G1, OR7E156P, PAFAH1B2,
PAQR6, PDE12, PDK1, PGP, PID1, PJA1, PODNL1, POM121L2, PORCN, PPP1R26, PRAF2, PRICKLE3, PRKCZ, PRR14L, RAB3IL1, RETN, RRAGB, RTL10, RTL8A, SETD1A, SGTA, SLC25A23, SNAI1, SNX15, SOX12,
SPATA20, SPIDR, ST8SIA4, STAG3L4, TEDC2, TGM5, TMEM140, TMEM212, TRAF1, TSC22D4, TSPAN2, TSSC4, TUBB2A, TWSG1, VCPIP1, WDR4, ZBTB22, ZNF197, ZNF34, ZNF480

Set: cyproterone-6124
